CPC004 HA1E 6H-daunorubicin-10.0
Homo sapiens, Enrichr library LINCS L1000 Chem Pert

Set type: genes differentially expressed after treatment with a drug or compound
Resource: https://clue.io/

Up-regulated or higher (70):
ADAM17 ADCY9 AFF1 AK2 AKAP13 ALDOA APOBEC3A APOE ARHGEF6 ATP6V0A2 ATP6V0E1 ATP8B2 BIK CASP1 CBLB CLASP2 CLEC1B CYP1A2 DICER1 DPF2 EID1 ELP4 FAS FRS2 GABRP
GPRASP3 IFI44L IGF2R IGFALS IGSF3 IL17RC IQCC ITCH ITGA10 ITGA2B ITGB3 ITGB4 ITPK1 KBTBD11 KDM6A KRT4 KRT5 LIMCH1 MTCL2 NABP2 NPAS1 NR0B1 NR0B2 NR2F6 NR3C1
NR3C2 OLFM1 PEG3 PHC1 PNLIPRP2 PPP1R13L PPP1R7 PRPF18 PTPRC PTPRF PTPRO RBMS1 RETREG2 SYNRG TBC1D1 TGM2 TJP1 TLE4 ZSCAN18 ZSCAN2

Down-regulated or lower (142):
AASS, ABCA5, ABCD2, ABCF2, ACAA1, ACOX3, ADAM11, ADH5, AK2, ALDH3B2, ALX3, AMDHD2, ANGPTL2, ANPEP, ANXA5, AOC4P, AP2S1, AP3S2, AQP1, ARID5B, ARIH2, ARL4D, ATP2B3, ATP2C1, BABAM2,
BCAN, BECN1, BIN3-IT1, BNIP3L, C11orf71, C3, CA12, CACNG4, CACNG5, CALM1, CALM3, CALU, CAMK1G, CAPRIN1, CARMIL1, CASP3, CASP6, CCDC59, CCL5, CCN2, CCND3, CCR9, CD163, CDK11A, CDK18,
CFLAR, CHD7, CLEC16A, CLN8, COA1, COL10A1, COL19A1, CORIN, CREBBP, CRISP1, CSNK1G1, CTF1, CTRL, CYLD, CYP27B1, CYP3A43, DDX3X, DDX4, DEPDC1, DNAI2, DPYSL3, DUS1L, EED, EGFR, ELAC1,
EPB41L2, ESR1, FBXL12, FDFT1, FGFR1, FKBP4, FOXC2, FTCD, FUS, FUT3, GABRB3, GLP2R, GTF2E2, GUCA1A, HAND2, HEG1, HOMER2, HROB, IPO9, JADE2, JMJD6, JPT2, KAT6A, KHDC4, KIF14,
KIF5C, KLF9, KLHL21, KXD1, LINC00597, LIPA, LOC339290, LSM14A, LYRM1, MAP2K5, MAPKAPK2, MYO10, NNT, NOSIP, NOTCH1, NUS1P3, OXA1L, PAX8, PLSCR1, PRCP, PSMD9, PTK2B, PTPRF, PTPRK, RAB3GAP1,
RAC2, RALA, RECK, RFC2, SH3BP5, SKIC2, SLC19A4P, SMNDC1, SORBS3, SOX11, SPAG7, TCERG1, TMCO1, TP53BP1, WASHC5, YJU2, ZNF586
